# Larotrectinib sulfate_NCI-H661

Organism: Homo sapiens
Source: Harmonizome dataset Tahoe Therapeutics Tahoe 100M Perturbation Atlas
Set type: drug perturbation
Association: gene-drug perturbation associations by differential expression of gene following drug perturbation
Measurement: gene expression by RNA-seq

Larotrectinib sulfate perturbation in NCI-H661 cell line (Tahoe Therapeutics)

Increased expression (100):
UACA, COL5A2, DST, CDH10, ZNF292, KMT2C, ADGRV1, CTNNA3, KDM3A, MYH9, CTNNA2, GPC3, AKAP9, COL11A1, CFL2, MYO10, ITGAV, NPM1, ERBB4, SHROOM3, HNRNPA1, FOXG1, HNRNPA2B1, JMJD1C, COL3A1,
PCBP2, ZEB2, SLC38A2, NCKAP1, GASK1B, MACF1, MB21D2, KCTD16, HCN1, KIF1B, CABLES1, SKIC3, ZC3H12B, PLEKHB2, NCOA2, PCDH18, PARD3B, SERINC1, SUPT5H, CADM2, SMYD3, DOCK5, QKI, MAP4K4, RERE,
NCOR2, ELF2, ARHGAP15, LRRC4C, SPAG9, CAMKMT, SPTBN1, H1-4, VGLL4, WDR43, PPM1B, SLK, CALCR, BCAS3, RHOH, UTRN, FNIP1, SEMA3E, TENM3, CAMTA1, ZFAND3, STT3B, APP, KLHL5, SEMA3C,
NCOA1, EXOC6B, MSN, PDS5B, XPO1, PGK1, PPP3CA, EXOC4, APLP2, YAP1, CASC3, MBD5, ATP11B, DMXL1, OSBPL8, LCA5, PRRC2C, MIER1, TBC1D12, TRIO, GULP1, HNRNPH3, UBE3A, TARS1, AKT3

Decreased expression (100):
HSPA5, GAPDH, TMSB10, HSP90AA1, ACTG1, RPS8, PTMA, RPS16, NUCKS1, RPLP1, HSP90B1, RPS6, TPT1, GNAS, PCDH9, PDIA3, NOP58, RPL35A, YWHAB, RPS24, HSPD1, HSPB1, MARCKS, FOXP2, FTL,
FBL, RPL12, MAP1LC3B, POTEF, RBM25, RPL31, S100A10, RPL30, LOC102724023, RPS19, IMMP2L, MYL12B, RPS25, POLR2A, DEK, GOLGA4, IRF2BP2, MKI67, RPL37, RPS21, MRPS30, THBS1, ARF1, RPL8, PPDPF,
RLF, ADGRL2, CNRIP1, SMCHD1, RPL38, RPL19, CAVIN1, WSB1, PFN1, PUM1, APOE, HMGB1, ATP5F1B, SERF2, RPS15, RPS27, STRN3, INTS6, SRP72, RPLP2, TXNRD1, RPS3, RACK1, BPTF, RPL28,
YWHAZ, RPLP0, RPS27A, MDK, SLC38A1, HSPH1, CDH6, RBMS3, NCOR1, ROBO1, SMG1, RPL34, EIF1, SNX6, FAM171B, URI1, MARCHF6, RPL9, RPL11, BSG, PTGES3, CSE1L, ACTN4, CDH19, IARS1
